Set: monensin-1105
Species: Homo sapiens
Database: Harmonizome dataset CMAP Signatures of Differentially Expressed Genes for Small Molecules
Set type: small molecule perturbation
Association: gene-small molecule associations by differential expression of gene following small molecule perturbation
Measurement: gene expression by microarray

Increased expression (100):
- GMDS (GDP-mannose 4,6-dehydratase)
- BCL6 (BCL6 transcription repressor)
- AMFR (autocrine motility factor receptor)
- KLF6 (KLF transcription factor 6)
- FAM114A1 (family with sequence similarity 114 member A1)
- RRAGD (Ras related GTP binding D)
- SLC6A8 (solute carrier family 6 member 8)
- UAP1L1 (UDP-N-acetylglucosamine pyrophosphorylase 1 like 1)
- LSS (lanosterol synthase)
- DHCR7 (7-dehydrocholesterol reductase)
- WBP2 (WW domain binding protein 2)
- ELF3 (E74 like ETS transcription factor 3)
- HSD17B7 (hydroxysteroid 17-beta dehydrogenase 7)
- MYC (MYC proto-oncogene, bHLH transcription factor)
- HERC4 (HECT and RLD domain containing E3 ubiquitin protein ligase 4)
- IDI1 (isopentenyl-diphosphate delta isomerase 1)
- MAGED1 (MAGE family member D1)
- EIF2AK3 (eukaryotic translation initiation factor 2 alpha kinase 3)
- PCNX4 (pecanex 4)
- OSBPL2 (oxysterol binding protein like 2)
- GFPT1 (glutamine--fructose-6-phosphate transaminase 1)
- HMGCR (3-hydroxy-3-methylglutaryl-CoA reductase)
- EDEM1 (ER degradation enhancing alpha-mannosidase like protein 1)
- ERG28 (ergosterol biosynthesis 28 homolog)
- PCYT2 (phosphate cytidylyltransferase 2, ethanolamine)
- BABAM2 (BRISC and BRCA1 A complex member 2)
- MVD (mevalonate diphosphate decarboxylase)
- SLC17A5 (solute carrier family 17 member 5)
- HS1BP3 (HCLS1 binding protein 3)
- INAVA (innate immunity activator)
- EGLN1 (egl-9 family hypoxia inducible factor 1)
- KLHL24 (kelch like family member 24)
- HBP1 (HMG-box transcription factor 1)
- ZNF580 (zinc finger protein 580)
- GRAMD2B (GRAM domain containing 2B)
- GNE (glucosamine (UDP-N-acetyl)-2-epimerase/N-acetylmannosamine kinase)
- CDYL (chromodomain Y like)
- EPM2AIP1 (EPM2A interacting protein 1)
- ALDOC (aldolase, fructose-bisphosphate C)
- CCNG2 (cyclin G2)
- DPYSL2 (dihydropyrimidinase like 2)
- SMC5 (structural maintenance of chromosomes 5)
- TRIB3 (tribbles pseudokinase 3)
- TRIM2 (tripartite motif containing 2)
- SCD (stearoyl-CoA desaturase)
- GTF2IRD1 (GTF2I repeat domain containing 1)
- PRSS8 (serine protease 8)
- TESK2 (testis associated actin remodelling kinase 2)
- DNMBP (dynamin binding protein)
- ACADVL (acyl-CoA dehydrogenase very long chain)
- EGR3 (early growth response 3)
- DVL2 (dishevelled segment polarity protein 2)
- LGALS8 (galectin 8)
- HMGCS1 (3-hydroxy-3-methylglutaryl-CoA synthase 1)
- NPC1 (NPC intracellular cholesterol transporter 1)
- SPRED2 (sprouty related EVH1 domain containing 2)
- MARCKS (myristoylated alanine rich protein kinase C substrate)
- SQLE (squalene epoxidase)
- KAT5 (lysine acetyltransferase 5)
- ANP32A (acidic nuclear phosphoprotein 32 family member A)
- ANKZF1 (ankyrin repeat and zinc finger peptidyl tRNA hydrolase 1)
- MVK (mevalonate kinase)
- ENO2 (enolase 2)
- NOAZFP (nucleolar atypical zinc finger)
- FAM174B (family with sequence similarity 174 member B)
- PHLDA1 (pleckstrin homology like domain family A member 1)
- MSMO1 (methylsterol monooxygenase 1)
- DDIT4 (DNA damage inducible transcript 4)
- INSIG1 (insulin induced gene 1)
- BNIP3 (BCL2 interacting protein 3)
- CHAC1 (ChaC glutathione specific gamma-glutamylcyclotransferase 1)
- SLC38A2 (solute carrier family 38 member 2)
- SLC2A6 (solute carrier family 2 member 6)
- DDIT3 (DNA damage inducible transcript 3)
- CYTH1 (cytohesin 1)
- PCOLCE2 (procollagen C-endopeptidase enhancer 2)
- ARMCX1 (armadillo repeat containing X-linked 1)
- DUSP4 (dual specificity phosphatase 4)
- HFE (homeostatic iron regulator)
- ING1 (inhibitor of growth family member 1)
- MAFF (MAF bZIP transcription factor F)
- LDLR (low density lipoprotein receptor)
- AREG (amphiregulin)
- MTA1 (metastasis associated 1)
- FDFT1 (farnesyl-diphosphate farnesyltransferase 1)
- LPIN1 (lipin 1)
- BNIP3L (BCL2 interacting protein 3 like)
- KDM3A (lysine demethylase 3A)
- NEU1 (neuraminidase 1)
- GOLGA2 (golgin A2)
- WIPI1 (WD repeat domain, phosphoinositide interacting 1)
- PGM3 (phosphoglucomutase 3)
- INSIG2 (insulin induced gene 2)
- BTG1 (BTG anti-proliferation factor 1)
- VEGFA (vascular endothelial growth factor A)
- ZNF292 (zinc finger protein 292)
- ACAT2 (acetyl-CoA acetyltransferase 2)
- HERPUD1 (homocysteine inducible ER protein with ubiquitin like domain 1)
- ITCH (itchy E3 ubiquitin protein ligase)
- BHLHE40 (basic helix-loop-helix family member e40)

Decreased expression (99):
ABCC6, ACOT8, AOPEP, ASPSCR1, ASTE1, C12orf43, C1orf115, C1orf56, CCDC6, CDKN2AIP, CEP72, CHCHD7, CLDN7, CPTP, CYP20A1, DCLRE1A, DEPDC1, DIP2A, EEF2KMT, ERF, EYA2, FAM86B1, FAM86C1P, FBXW4, FCHSD2,
GLB1L2, GLMN, GPATCH2, GTF2H2B, GUSBP3, H3C8, HOXC11, HPS6, HSPA1A, IP6K2, JADE1, LDAF1, LRCH3, LYPD3, MAMLD1, MANSC1, MAP6D1, MAVS, MCM9, METTL25B, NAP1L2, NEIL3, NME6, NMU, NOL9,
OPHN1, PAK1IP1, PCF11, PCTP, PGS1, POLR1G, PRMT7, PTCD2, RBM14, RBM38, RLN2, RPA2, RPS17P5, RPUSD2, SCML2, SH3BGR, SLC16A6, SLC2A10, SLC9A1, SOBP, SPATA2L, TBC1D31, TFB1M, THOP1, TIMM9,
TMA16, TMEM168, TRAPPC12, TRAPPC2, TRIM45, TRIM52, TRMT13, TRMT1L, TRNAU1AP, TTC4, TXNIP, UNKL, ZBTB38, ZFTA, ZFYVE16, ZNF140, ZNF239, ZNF253, ZNF302, ZNF322P1, ZNF611, ZNF629, ZNF721, ZXDC
